Organism: Mus musculus (genes given as human orthologs)
Source: Harmonizome dataset GEO Signatures of Differentially Expressed Genes for Gene Perturbations
Set type: gene perturbation
Association: gene-gene associations by differential expression of gene A following perturbation of gene B
Measurement: gene expression by microarray

Increased expression (232):
NMI, PPP6R1, H2AJ, PSMB8, GTPBP8, TPI1, PRDX2, SLC6A4, TM7SF2, RNF213, ADIPOR2, MSH2, RRP1B, NDUFB3, PLEKHD1, ZBTB24, VAMP1, HEXB, ATL1, TH, HGFAC, DRC8, PCGF2, KIF11, OAS2,
KIF21A, PARP14, STEAP1, OLFML1, AP5B1, STRA8, EML2, GNB5, SAV1, SPG7, PCNA, TMEM217, C1QA, CCDC191, HS3ST2, FAM47E, RPL28, LALBA, PSMA6, DTX3L, IFITM3, GBP2, IFI44, PNOC, TRIM65,
BRI3BP, SEBOX, PLD4, ZC3H12C, PRR14, IRGM, FBXW4, POLE2, PARP12, ABCA12, PIP4P2, TPH2, GBP4, PARP6, HLA-E, TMTC4, GJC2, RINL, LGALS3, ENTPD2, STAG3, TMA7, TIGD5, ZNF516, SLC45A1,
SAMD9L, DCUN1D4, BCAN, AFMID, LY6E, EOMES, SLBP, SLC6A3, HMGA1, CCL2, CROT, VPS11, PIK3R3, C2, CENPH, COL15A1, RTN4R, SH2D5, NME7, LGALS3BP, CUL9, ELK4, RPS17, DPF3, RASA3,
NOSIP, MMS22L, TRIM39, XAF1, CEP350, GIMAP8, SLFN13, PFKFB2, ARHGAP1, TMEM147, MICALL2, CTSS, LRFN4, TNFSF14, AP4B1, IRF7, GBP6, TEX10, RSAD2, EFS, FGD2, PRKRA, WT1, TRIP11, CDC42BPG,
SERTM1, SERPINB9, RAB10, SLC28A2, TLE5, SSH3, CSPG5, SEMA3B, CYGB, LGALS9B, HEYL, DLX4, SLC4A5, TTBK1, ZNF24, IRF9, NANS, CLEC18B, IFI35, CYP26B1, PARP9, FCGR2B, PI4K2B, YPEL3, FEZ2,
VSTM2L, SLC30A4, STAT1, AGPAT1, GBP7, IFIT3, EPB41L5, MMS19, TRIM25, PIPOX, FBXL8, KCNA2, TMEM138, FRMD5, UNK, SSMEM1, SH3GLB1, PLTP, LSP1, CELF3, C1QB, ERCC3, QTRT1, LRRK1, PLEKHA7,
CDC14B, IFIT2, CADM3, OPN3, SCAPER, CLEC7A, C1QC, TMEM119, MYLIP, LY86, RCOR2, IFIT1B, IFIH1, CDC50B, NAA25, SYT12, PBX3, RGS13, IRX2, LYL1, INSYN2A, NDRG4, CAMSAP3, PDCL2, CALML4,
F7, WWOX, TYROBP, GZMH, SLC7A5, RTP4, PHB1, KCNMB1, TLCD2, SLC6A2, MPEG1, HSPB8, GPX3, R3HDM2, SELPLG, ZPR1, ANKH, TPCN1, IL20RB, FXR2, PSMB9, APRT, SLC6A17, TMEM212, KAT2B,
PSMA1, LSR, KIF16B, KCNJ1, OAS1, GNA14, USP18

Decreased expression (244):
SUZ12, VAT1, SLC22A14, CASP8AP2, GAL, SOX2, PCDHB16, INAFM1, GABRA5, SLC51B, HOXB5, ITIH2, HUWE1, PCIF1, TUBA8, KIF21B, GANC, GPCPD1, CHCHD3, MYF6, HACE1, ZNF7, HSBP1, PRDM15, OLFM3,
CD2BP2, MCM2, TMEM74, UBE2N, FRA10AC1, CNPY1, HOXB6, CCNH, CLPB, CLPP, LY6D, TXK, PLP2, CADM2, CDH1, NDUFS2, ZNF354B, RNF8, TAC3, TMEM44, RFC5, ZNF420, UNCX, RBP4, RADIL,
CACNA1G, LYPLA1, ARHGEF2, ATP5F1D, TMEM100, RAD1, KRIT1, GNB2, PPY, ZFP42, ZNF622, DERL1, SALL2, LRRC3, PRL, DYNC1LI1, TMUB1, SLC17A1, MYO3B, ZNRD2, RASL10B, P3H3, ATP9B, RNF32, UBE3D,
NKAIN2, ART4, RANBP10, TSHZ3, TLE2, WSCD2, IL1R2, NLRP4, GPC5, FECH, PKD2, LMAN2L, UGT8, ZCCHC9, TMEM69, SLC29A3, EVC2, SFR1, MAD1L1, CALHM6, TRIM37, RHOH, GRIK5, RRP36, HOXA5,
NFATC2, DYNC2I2, FXYD7, MTMR12, HNRNPH2, PHTF1, MIB1, ASAP1, SLC13A2, EVPL, ZNF251, ELOC, ADGRL3, PANK3, ZNF566, CAMK1, MYT1, TNR, PLPPR4, ZNF48, LRRTM2, TINF2, COL4A2, LRATD1, GOLGA1,
ST3GAL2, DECR2, CRACDL, CRH, NEUROG1, SYT5, MUL1, TRIP4, CTU1, SLX9, PPID, SMUG1, FUBP3, GAL3ST1, SCARA3, ZNF518B, NINJ2, SERPIND1, FOS, SHMT1, VAMP3, LRRC42, RAI1, NMU, LGALS2,
CCK, CEP70, OTX2, PLS3, OLFML2B, VSTM2A, RIMS4, KIAA0408, HEY2, CAMKV, NBR1, RPRD2, EIPR1, ALAS1, B3GNT9, SNAP47, NPTX2, PCDHB14, GRM8, DCTN4, MEAK7, SPOCK3, NPPC, KCTD4, SV2A,
DNASE2, GABRA4, ZBTB40, POPDC1, RPA1, SLC2A13, TMEM150C, SOWAHA, ZNF43, NUCKS1, MTHFSD, TADA2A, JPT2, JPH3, ABCC6, DKK3, SSTR1, HCRTR2, PDHB, GPRC5C, NEK8, SPAG7, NEO1, VPS33B, HLA-DOB,
MCF2L, HOXB2, STC1, PCSK1, TEK, SESN1, HOXC4, SNX8, OGN, DBT, HOXD4, AGAP1, CFAP263, GPR22, PPP3CB, TRHDE, EPHA7, INSYN2B, SIPA1L3, PRSS35, NDUFA10, DHFR, LYSMD2, PHOX2B, NFKBIE,
ACSBG2, MFGE8, IL12A, SRPK3, SLC47A1, CHURC1, GLDC, CCDC106, ZDHHC20, KCNC2, MDFI, UBXN2B, HOXB3, MAL2, FOXI1, MTMR3, GAREM2, POP7, GABRG1

Set: CLPP_KO_GDS4791_108_mouse_brain
Study: GDS4791
Link: http://www.ncbi.nlm.nih.gov/geo/query/acc.cgi?acc=GDS4791
